Organism: Homo sapiens
Source: Enrichr library RNAseq Automatic GEO Signatures Human
Set type: genes differentially expressed between conditions of a GEO RNA-seq study

Up-regulated or higher (250):
ABCA2, ABCA7, ABTB2, AC009299.4, AC010970.2, ACAP3, AGRN, AHDC1, AMDHD1, ANKRD11, AP5Z1, APC2, ARFGAP1, ARFRP1, ARHGAP23, ARHGAP39, ARHGAP45, ARHGEF1, ARHGEF11, ATG2A, ATXN2L, BAIAP2, BAIAP3, BBC3, BBS5,
BRD4, BRSK2, BSN, C15orf40, C17orf100, CACNA1H, CACNA1I, CACTIN, CARD9, CARMIL2, CATSPERQ, CCDC187, CDC42BPG, CDK11A, CDK11B, CDRT15P10, CELSR3, CEP131, CHERP, CHTF18, CIAO3, CIMIP2A, CLASRP, CLCN7, CLEC18A,
CLK2, CNOT3, COL1A1, COL6A2, COL7A1, CPSF1, CSNK1D, CT476828.21, CT476828.5, CTD-3074O7.11, DALRD3, DDX51, DGKQ, DIPK1B, DLGAP3, DLL4, DMPK, DNAH17, DNASE1, DNASE1L2, DUX4L17, DUX4L18, DUX4L19, E4F1, EGR1,
EHD1, EPPK1, EVI5L, FANCA, FASN, FBXL6, FGF18, FLNC, FOSB, GADD45B, GAK, GALNS, GBF1, GCGR, GMPPB, GOLGA8A, GRIN1, GRIN3B, GTF2IP13, H2AX, HGH1, HGS, HIP1R, HLA-V, HSPA1B,
HSPG2, IER2, IER5, INCENP, INPP5E, INTS1, IQANK1, IQCN, ITGAM, JPH3, JUND, KDM6B, KLF15, KMT2B, KMT2D, KRI1, LAMA5, LENG8, LENG9, LIME1, LINGO3, LMNB2, LMTK1, LRCH4, LRP1,
LRRC45, MAFA, MAPK8IP3, MAPKBP1, MAST3, MEIS2, MICALL2, MIDN, MINK1, MLXIP, MROH1, MST1, MUC12, MUC5AC, MUC5B, MUS81, MYO15B, MYO18A, MYO9B, NCOR2, NELFB, NLRC5, NOTCH1, NPIPA1, NPIPB3,
NRBP2, OBSCN, PACS2, PCSK4, PCSK5, PDE10A, PEAK3, PER1, PHRF1, PIDD1, PIEZO1, PIGQ, PILRB, PIM3, PKD1, PKD1P6, PKNOX2, PLEC, PLEKHG2, PLIN4, PLIN5, PLXNA3, PLXNB2, PNPLA7, POLR2A,
POU2F2, PPFIA3, PPP1R12C, PRR12, PRRC2A, PTBP1, PYCARD, RAB40C, RAVER1, REXO1, REXO1L1P, REXO1L6P, RHOT2, RNASE10, RNF126, RNF166, RP11-1212A22.1, RP11-12A20.6, RP11-192H23.4, RP11-206L10.2, RP11-216M21.1, RP11-231C14.4, RP11-274B21.2, RP11-452D2.2, RP11-822E23.6,
RP11-958N24.2, RPL39P3, RRP12, SACK1H, SAMD14, SBF1, SBNO2, SCRIB, SEC16A, SETD1A, SETD1B, SIAE, SLC1A5, SLC22A20P, SLC7A5, SLC7A5P2, SLC9A1, SNAPC4, SOCS1, SPPL2B, SPTBN5, STARD3, SYVN1, TELO2, TEPSIN,
TIMM13, TMPRSS9, TMSB4XP6, TNK2, TNXB, TONSL, TRIM72, TRPS1, TSC2, TSPAN7, TUBB4B, TUBGCP6, UBE2O, ULK1, UPF1, WDR24, WDR62, WDR90, WDR97, ZFHX3, ZFP36, ZGPAT, ZMIZ2, ZNF296, ZNHIT2

Down-regulated or lower (250):
RPL10, TUBA1B, G3BP1, NPM1, EEF1B2, MPC2, SELL, SSBP1, RPS23, SNRPE, CCT8, ATP5ME, MT-CO1, NDUFA1, RPS21, RPL15, TMBIM6, TPT1, RPL39, FUCA2, ST8SIA1, GDI2, RPS27A, RPS20, XRCC6,
HSP90AB1, ACTR3, PARK7, B2M, PPA1, LCP1, RPL17, TM7SF3, SRGN, CALM2, PGK1, CALM1, DCP2, TCEA1, RPL24, MTRNR2L8, EIF2S1, MTRNR2L4, SLC25A3, SSR3, RPL4, RPL22L1, SET, TTI2, NCOA4,
MDH1, MRPL13, COX6C, PSMD14, BLTP3A, M6PR, CAP1, LDHB, LIPH, UQCRQ, PRDX3, ITGB1, RPL36A, PLCG2, COXFA4, CLNS1A, RPL37A, SELENOP, ZNF638, ARL6IP1, LTA4H, RABGGTB, RPS12, MRPL42, PSMA2,
COX7A2, TMEM14C, FGFR1OP2, RPL26, RPL6, LRRC75A, ATP6V1A, BZW1, RHOA, SELENOT, CT45A10, DCAF13, SCP2, SUMO1, UBA52, RPS7, RPL29, TMEM59, RPSA, PLLP, PPEF2, TOMM70, OSTC, NRSN1, RPLP0,
GLUD1, CDC50A, RPS18, PRDX1, ST13, HBB, RPL23A, RPS17, PA2G4, RPL27, UQCRH, RPL38, ATP5PB, SF3B6, ZNF354B, TXN, CCT3, RPL23, RPN2, SARNP, ACP1, TXNDC12, RPL35A, EIF3E, MICA,
TMED10, ETFA, MATR3, SOD1, DECR1, ARHGDIB, RPL5, ATP5F1E, RPL37, MT-ND4L, RAN, RPL34, RPL22, PFDN5, BTF3, XRCC5, MTRNR2L1, TMSB4X, PPP1CB, CNBP, EIF3L, CLTC, RPS3A, TUBB, H2BC1,
SLC39A6, PAGE5, EMC3, TAF1D, HSPA8, RPS4X, CT45A5, RPL19, NDUFB5, CTC1, RPL32, PDIA6, EML2, RPL35, RPS25, YWHAB, SERINC1, RPL12, RPS13, TMSB10, SRP9, RPS8, COX7C, DNM1P47, ATP5MG,
SRP14, SACK1A, CDC42, EIF3H, CSDE1, RPS15A, EIF4G2, TMEM106C, CCT6A, RNY4P13, RPL9P8, TFRC, TMED2, YWHAQ, CCDC47, PSMA6, ATP5F1B, ATP5PD, TMCO1, SKP1, GNS, PPIA, GLO1, RPL31, NAP1L1,
CANX, MTRNR2L10, MYL12B, COX7B, ARPC3, WDR74, HINT1, CHCHD2, SNRPD2, COX7A2L, GHITM, TSPAN3, PEBP1, SUB1, RPS24, CCT7, HNRNPC, ZFAND6, RPS29, H3-3A, MTRNR2L6, NDUFB1, ANXA1, H4C3, RRM1,
EEF1A1, RPL7, EIF4B, H2AZ1, RPL41, CD59, HSP90AA1, RPL10A, OST4, EPRS1, PTCH2, EIF4A1, TPM3, NDUFS5, CD63, CYCS, RPL30, EEF1G, NACA, PCMT1, RPL11, RPL13A, RPS6, PRDX4, MTHFD2

Gene list: Hits-Clip Kaposi Herpesvirus Orf57 GSE64413 1
Study: GSE64413
